Organism: Homo sapiens
Source: Enrichr library Old CMAP
Set type: genes differentially expressed after treatment with a drug or compound
Resource: http://www.broadinstitute.org/cmap/

Up-regulated or higher (100):
SEPTIN4, AAK1, AHNAK2, AKAP13, AKAP8L, ANGPTL2, AP2A2, AQR, ARID5A, ART1, BAX, C1QTNF3, CASP1, CD82, CDC42BPA, CEACAM4, CFLAR, CHRNB1, CLCF1, CLEC11A, CLSTN3, CTSF, DAPK2, DDX39B, DEPDC5,
DHX35, DNAI2, DNAJB12, DOCK5, DOK1, DOK5, DTNA, EFEMP2, ENGASE, ERG, ETNK2, FEZ2, FUT7, GEMIN8, GGA1, GLRA3, GMPR, GRB10, GRK3, H4C4, HNRNPA0, HS3ST2, IFT122, IL12RB1, IL1A,
ING2, ITM2C, JPT2, KIR2DL1, KRT16, LAMB3, LRRC17, MAPK13, MBD1, METTL5, MID1, MIIP, MYO1E, NCAPH2, NPR1, NUP214, PCGF2, PCNX2, PLK3, POMT2, POPDC3, PTCRA, PTPRS, PVR, PXN,
QKI, RAB3A, RAMP3, RAP2A, RNASEL, RPL23AP32, RPS14, S100A8, SETD1A, SIM2, SIVA1, SKP2, SLC24A1, SLC39A7, THAP3, TNFRSF25, TTC28, TUBB4A, TUSC3, UPP1, USP46, XYLT1, ZNF324, ZNF419, ZNF573

Down-regulated or lower (100):
TLN1, EEF1AKMT3, CIDEC, FGD1, TMEM53, CAMK1, CNNM1, PMCH, DSE, ZNF23, GNG4, ASB9, RP2, PDP1, CUL9, PODXL2, ARRB1, ATP8B2, TMEM51, DNAJB2, MAPKBP1, THBS3, MAPK3, CYP26A1, SH2B3,
SCML2, MFSD11, LGALS3BP, PLA2G10, NOD1, EGLN3, PLEKHO2, STRN3, LOC100288413, ERO1A, SUPT3H, LOC171220, IL22, NDE1, SND1-IT1, MCOLN3, FAM131A, H2AC13, SLC35C1, LINC00339, DUSP2, LOC100287025, CTNNBIP1, PMAIP1, SOX12,
ZNF839, GAMT, ERN1, PRRG2, ZNF302, VPS9D1, DKFZP547G183, CFD, MAP3K20, CORO2A, SETD1B, MAP6D1, SULT2B1, ZNF34, CLCN5, HIRA, EPHA2, LOC257152, FLJ22184, VEGFC, AIRIM, CHPF, HOOK1, ACADS, RARS1,
STARD13, ZNF184, PDK1, RAB3IL1, CTAGE9, CLK1, SPIDR, DYNC2I1, DYRK3, TIMM50, MCOLN1, ZNF571, TBX19, AZI2, ELP3, RCOR3, CNGB3, GLS2, FBXO31, RNF2, CEP83, H2BC4, ATP7B, IFT70A, RSPH14

Gene set: diphemanil metilsulfate-1494
